Organism: Homo sapiens
Source: Harmonizome dataset Carcinogenome Chemical Perturbation Carcinogenicity Signatures
Set type: small molecule perturbation
Association: gene-small molecule perturbation associations by differential expression of gene following small molecule perturbation
Measurement: gene expression by L1000 assay

Increased expression (18):
- AGR2 (anterior gradient 2, protein disulphide isomerase family member)
- SPAG4 (sperm associated antigen 4)
- SLC25A13 (solute carrier family 25 member 13)
- CNRIP1 (cannabinoid receptor interacting protein 1)
- CDCA4 (cell division cycle associated 4)
- DENND2D (DENN domain containing 2D)
- SLC1A4 (solute carrier family 1 member 4)
- MAN2B2 (mannosidase alpha class 2B member 2)
- PEX11A (peroxisomal biogenesis factor 11 alpha)
- VAV3 (vav guanine nucleotide exchange factor 3)
- EPCAM (epithelial cell adhesion molecule)
- CHEK1 (checkpoint kinase 1)
- F2R (coagulation factor II thrombin receptor)
- YTHDF1 (YTH N6-methyladenosine RNA binding protein F1)
- SYBU (syntabulin)
- SERPINA5 (serpin family A member 5)
- MNAT1 (MNAT1 component of CDK activating kinase)
- CHSY1 (chondroitin sulfate synthase 1)

Decreased expression (25):
- HAT1 (histone acetyltransferase 1)
- PLK1 (polo like kinase 1)
- HMG20B (high mobility group 20B)
- AKR7A2 (aldo-keto reductase family 7 member A2)
- TRAPPC3 (trafficking protein particle complex subunit 3)
- TUBB6 (tubulin beta 6 class V)
- SLC5A6 (solute carrier family 5 member 6)
- CCNB2 (cyclin B2)
- PGAM4 (phosphoglycerate mutase family member 4)
- ATP6V1D (ATPase H+ transporting V1 subunit D)
- BSG (basigin (Ok blood group))
- COL9A1 (collagen type IX alpha 1 chain)
- IFRD2 (interferon related developmental regulator 2)
- PRUNE2 (prune homolog 2 with BCH domain)
- TROAP (trophinin associated protein)
- ACTC1 (actin alpha cardiac muscle 1)
- PRPF4 (pre-mRNA splicing tri-snRNP complex factor PRPF4)
- SNCG (synuclein gamma)
- AK8 (adenylate kinase 8)
- PIK3C2B (phosphatidylinositol-4-phosphate 3-kinase catalytic subunit type 2 beta)
- GRWD1 (glutamate rich WD repeat containing 1)
- DES (desmin)
- RND1 (Rho family GTPase 1)
- FLNC (filamin C)
- ASCC1 (activating signal cointegrator 1 complex subunit 1)

Gene list: CRCGN017_MCF10A.TP53.M_24H:B18
flutamide 11.11 um perturbation at 24 h in MCF10A.TP53.M (Carcinogenome)
